Organism: Homo sapiens
Source: Enrichr library RummaGEO DrugPerturbations 2025
Set type: genes differentially expressed after treatment with a drug or compound
Resource: https://rummageo.com/

Up-regulated or higher (116):
ABCC5, ABHD4, ACO1, ADI1, AGMAT, AKR1B10, AKR1B15, AKR1C1, AKR1C2, ALDH9A1, AMZ2, ANXA2, ATP6V1A, B3GLCT, BASP1, BPNT1, C1QBP, CA12, CAPN2, CAVIN2, CENPV, CFAP47, CIAO1, CREG1, CREG2,
CROT, CRYBG2, CTSL, CTTN, CXXC1, DUSP3, EMC4, FAM81A, FBXO10, FUCA2, GALC, GALNT9, GCLM, GDA, GDE1, GLDC, GOLM1, GPNMB, GPRIN2, GSR, GTF3C2, H3C13, HELZ, HMOX1, IDH3B,
INA, KCNK9, KRTAP11-1, LPIN1, LRIG3, MAML2, MANSC1, MAP3K5, MCCC2, MEI4, MGST1, MGST3, MINAR2, MOB3C, MRPL34, MRPL41, MRPL52, MYOF, NAV3, NDFIP2, NDUFS1, NDUFS5, NF2, NKIRAS1, NUB1,
NUMBL, OXTR, PAQR5, PCOLCE2, PITPNM2, POLR1G, POU5F1B, PREX1, PRKCA, PRR23A, PSMB2, PTGR1, PUM1, RAB5IF, RAB7A, RAD51D, RAP2B, RASA3, RPS4X, SLC35F1, SMG8, SMYD2, SPATA18, SQOR, STARD7,
SYT17, THOC5, TMEM132B, TMEM164, TMEM61, TP53I3, TRPA1, TTI1, TUBA3E, UFC1, UGT1A7, UGT1A9, WSB2, WWTR1, ZNF469, ZSCAN5B

Down-regulated or lower (86):
AADAC, ACTMAP, ALDH6A1, ANXA4, ARHGAP11A, ARMS2, ARRDC2, AVPI1, BAG5, BCAN, BCL2L13, BIRC5, C2orf81, CAPN11, CAPNS2, CATSPERT, CES2, CMTR1, COL12A1, COQ8B, CP, CTC1, CTDSP1, CYSLTR2, DCDC1,
DOK1, FAM120C, FANCF, FN1, GKN1, H1-0, H3C13, HNRNPA0, HNRNPD, IDO2, KATNAL2, KCNN2, KCTD19, LSR, LTBP4, LUC7L2, MAP3K14, MIF4GD, NCAPH, NDE1, NFKB2, NR4A1, NR4A2, NTRK3, NUSAP1,
OSCP1, OTOP2, PAQR6, PARP16, PCDH1, PCED1A, PIK3C2G, PLEKHA4, PM20D1, PPP1R42, PYDC1, RAB39B, RBMX, RTL6, RUMY2, SERPINA1, SLC27A2, SLC43A1, SLC43A2, SOCS2, SPINK2, SPTSSA, SREBF1, STOML1, TAC4,
TAS2R30, TEX12, THBS3, TKFC, TP53TG3F, U2AF1, UGT1A6, USP6NL, WDR18, ZC3H7A, ZNF37A

Set: GSE193541 1 V 3 NIFURTIMOX HUMAN
Study: GSE193541
